Organism: Homo sapiens
Source: Enrichr library LINCS L1000 Chem Pert Consensus Sigs
Set type: genes differentially expressed after treatment with a drug or compound
Resource: https://maayanlab.cloud/sigcom-lincs/#/Download

Up-regulated or higher (245):
IGHMBP2, ABCC1, LIMS1, PPP1CA, KIF5C, SCGB1D2, ANKRD28, FOXN3, IRS2, SLC16A5, LPIN1, NT5E, RTN3, AGR2, SORBS1, DUSP4, JADE1, AKR1C3, VWF, ST6GALNAC2, MEF2C, HSPB8, IGFBP2, CXCL14, CNN1,
SYNM, ADGRA3, TSC2, CCL4, STC2, SYNE1, COL14A1, DENND5A, IGFBP4, PDLIM3, ITGB4, ALDH1A1, PHIP, SCGB2A1, AREG, BATF, ABHD6, MGLL, PFKP, ALCAM, APOD, GRB7, PPP1R16B, SCRG1, GPR137B,
CD58, HSD17B11, ACTA2, EIF3G, MUC5AC, NTRK2, SLC6A8, TF, CYBRD1, C2CD5, LMO3, LMCD1, OXTR, WASHC4, EGR2, CP, FNBP1, SNF8, MYRF, DEPP1, GOLGA8A, HMGCS2, PIK3IP1, IGSF3, INHBB,
APOE, ANXA4, ATP8B1, SMURF1, MARCKSL1, ITPK1, TFF1, AHNAK, GAS7, FMO5, PNMA1, GPX4, PRKCH, CD99, ERBB2, SPINK1, TFF3, WBP1L, DST, CD44, MVP, ADGRG2, MXRA7, APOA1, ELOB,
TSPAN8, SPARC, VCL, FOSB, C5, ELMO1, GBP2, RRS1, EGR3, CLU, PRSS23, KCNN3, DYNLRB1, NNMT, SERINC3, KTN1, ELN, GDPD5, SLC35F2, SRC, JAM3, FOXO4, RALBP1, RPL39L, RCAN1,
NFKBIA, TM4SF4, ITGA6, RUNX3, ANKRD10, FBXW4, DSG2, RALGDS, CLIP3, PER2, ADI1, AGL, LPAR2, DYNC1I2, BASP1, CD81, FHL1, PCSK6, SH3BP4, MFAP5, GPER1, AHR, CD40, PDK4, CCN2,
MACF1, CDH11, LPCAT1, GATAD2A, TNNT1, MMP19, UST, ZMIZ1, PDGFC, LGALS4, ID4, MXI1, MYOT, MAFB, THBS4, EPCAM, ATP2B2, TGFBR2, PPP1R15A, TUBA1A, AGTR1, STUB1, CRYAB, FAXDC2, ACVR1B,
IGFBP3, COX6C, GOLGA8H, ANXA1, VIM, TNNI2, TRAP1, WNK1, OLFML2B, GRIA2, STAT1, CNOT4, LDB2, GADD45B, KLF6, MYBL1, FZD2, ADGRE5, MYOF, RNMT, CTSZ, MYBPC1, TFPI, TLE1, SERPING1,
FRZB, GPNMB, CST1, EMP1, KIAA0232, RAPGEF2, RAD9A, ZBTB16, KMT2A, IMPDH2, TIMP3, DAAM2, TNFRSF21, BDH1, DKK2, APOLD1, SOX4, CRIP1, TPM2, ACTA1, MRFAP1L1, RAB40B, TMEM185B, SCGB2A2, PDGFD,
DAP, ACTG2, BAG3, KRAS, RGS5, NUDT11, DBN1, IFI27, SFTPA2, CAVIN2, NOTCH3, ABCG2, RTN2, AZGP1, GSN, EGFR, DUSP2, TSPAN7, MMP7, HHEX

Down-regulated or lower (249):
SCG2, NDNF, ATP2A3, FCER1G, TFB1M, STAC, SYBU, METRN, CAPN2, CKAP4, ECI2, CAMP, CRYM, PCSK1, SERPINE2, UGT2B17, NAT2, ALOX5AP, KANK1, ITGAE, ANK2, CDA, CIAPIN1, GCH1, DUSP6,
SEC24D, NBL1, CORO2B, MSRA, ATP6V1G1, ATP7A, ST6GALNAC5, PYCARD, ISOC1, TPM4, LTF, CISD1, TCTN1, S100A9, RNASE3, HOXA10, FNDC3B, TRPS1, IL13RA2, SAT1, TNFSF13, S100A8, ACSL3, NCK1, NEBL,
CEACAM8, PFKL, PIPOX, SRPRB, TCL1A, ALDH7A1, NAT1, PLAC8, NMU, FCER1A, GPM6B, ENC1, AKR1A1, MPO, RNASE6, AZU1, FBN2, OLFM4, CARMIL1, SERPINB2, TMEM165, DENND1B, COASY, PSMG1, PRKCQ,
CNTNAP2, CTH, CEACAM7, PTBP3, TUBA4A, CPVL, CALR, PTPN3, SLC5A6, CD74, LTB, ALOX5, MMP10, NSFL1C, GPATCH2, RAB14, CCND2, LYPLA1, SLC12A1, SPOCK2, CDH3, VSNL1, RAB31, ELANE, AK4,
BST2, HOXB13, KDM5D, DDIT4, PECR, ISCU, IL33R, TFPI2, CAST, CHAC1, PDZD2, KRT6A, PHLDA2, EREG, SHB, HP, CRNN, SAA4, PAPSS2, CD177, EIF4G1, IFI30, ALDH3A2, CTSS, INHBE,
QPCT, PIP5K1B, PTPRO, DEFA4, PWP1, RALYL, BHMT2, RRBP1, MOXD1, RBP4, PI3, BPI, MT1F, HMOX1, TRIB2, PMM2, AQP3, PGLYRP1, GLRX2, PLA2G2A, ADGRL2, CLCA4, ETV1, S100A12, CGRRF1,
MS4A3, RARRES1, MAGEA3, PTX3, CFI, SOCS2, VAV3, TNFRSF17, KDELR2, MAF, RPS4Y1, SEC23B, BNC2, FGFR4, PNP, VLDLR, SNAP25, GPX3, MPHOSPH8, CEACAM1, ADM, INSM1, GAL, ASS1, CST6,
CD38, MOCOS, NVL, HOXC10, RNASE2, ANXA5, FGR, DEGS1, STAM, FASN, NOX4, MNDA, MME, SLC39A8, RPP40, POLR3B, FCN1, PLBD1, RET, MLLT11, MCUB, S100P, G0S2, FABP7, TRIM14,
LIPG, LAPTM4B, TNFAIP8, PRKAR2B, CSTA, PSTPIP2, BMP5, CCR2, CKS2, KLHDC8A, LAMTOR5, HSDL2, RNF167, FKBP1B, MT1M, IL1RN, DEPDC1, SSR1, VCAN, LOX, KRT16, MMP8, MT1G, S100A7, CCNT1,
LUM, PLOD2, CYTL1, POP5, CDH6, OAT, JAG1, NR1H2, CD46, CYBB, PYGL, TMEM45A, EIF5A, SLPI, EAF2, GLRX, FABP1, PREPL, DHRS2, PCNA, PANK2, HK3, CCL20, DNAJA3

Gene list: LIVF001-028
